Gene set: CPC007 VCAP 6H-BRD-K27484191-10.0
Species: Homo sapiens
Database: Enrichr library LINCS L1000 Chem Pert
Set type: genes differentially expressed after treatment with a drug or compound
Resource: https://clue.io/

Up-regulated or higher (23):
CAD, APEH, ZWILCH, COL4A3, ANK2, SMC3, BAG3, BNIP3, HUNK, NUP88, NRG1, SPEN, HMOX1, BICD2, PHC1, CRK, IL22RA1, TCFL5, NENF, HUS1, PRAMEF11, LHX1, DSG2

Down-regulated or lower (23):
CD81, GTF3C2, GREM2, MOG, ATP9A, ATP2A3, CHD3, PAK4, CLN3, BAHD1, ABCA1, EP300, CREBBP, DPM2, ERAP1, ADAMTS7, BLOC1S1, ARAP2, P2RY13, HESX1, ANKRD12, ATP6V0A2, CASKIN2
